Gene set: CPC007 VCAP 6H-4-fluoro-n-pyridin-3-yl-benzamide-10.0
Species: Homo sapiens
Database: Enrichr library LINCS L1000 Chem Pert
Set type: genes differentially expressed after treatment with a drug or compound
Resource: https://clue.io/

Up-regulated or higher (18):
- PRAMEF11 (PRAME family member 11)
- PTPN22 (protein tyrosine phosphatase non-receptor type 22)
- USP7 (ubiquitin specific peptidase 7)
- AK2 (adenylate kinase 2)
- ATP1B1 (ATPase Na+/K+ transporting subunit beta 1)
- NEUROD6 (neuronal differentiation 6)
- PTPRO (protein tyrosine phosphatase receptor type O)
- NRIP3 (nuclear receptor interacting protein 3)
- HUS1 (HUS1 checkpoint clamp component)
- GABPB1 (GA binding protein transcription factor subunit beta 1)
- CLN5 (CLN5 lysosomal BMP synthase)
- PPIA (peptidylprolyl isomerase A)
- LHX1 (LIM homeobox 1)
- PUF60 (poly(U) binding splicing factor 60)
- ITSN1 (intersectin 1)
- NENF (neudesin neurotrophic factor)
- PRAMEF12 (PRAME family member 12)
- MRFAP1L1 (Morf4 family associated protein 1 like 1)

Down-regulated or lower (24):
ABCA1, AKT3, AP3S2, APOB, ASPN, B3GALT1, BABAM2, BCAT1, BCL6, BLOC1S1, CCL5, CHI3L1, CYB5B, ERAP1, ERBB3, GREM2, GYPA, HADHB, HNRNPH2, KIF5C, MELK, MPC2, PAK4, PLS1
